# Neratinib (maleate)_hTERT-HPNE

Organism: Homo sapiens
Source: Harmonizome dataset Tahoe Therapeutics Tahoe 100M Perturbation Atlas
Set type: drug perturbation
Association: gene-drug perturbation associations by differential expression of gene following drug perturbation
Measurement: gene expression by RNA-seq

Neratinib (maleate) perturbation in hTERT-HPNE cell line (Tahoe Therapeutics)

Increased expression (100):
NALF1, MAP4K4, FN1, MYH9, COL6A3, AHNAK, ASPH, ABI3BP, NDRG1, NFE2L1, JARID2, MAP1B, EIF1, GARS1, ABCA1, RAI14, MMAB, EEF2, HIPK2, DYNC1H1, APP, PCBP2, AFF3, SPTBN1, PLEC,
NAV2, PALM2AKAP2, NIBAN1, ANKRD11, NAV1, HDAC9, ITGB1, KLF7, FMNL2, PPP1R15A, ADAMTS6, IMMP2L, SCD, SH3KBP1, LTBP1, CTNNA1, VTI1A, DST, SPAG9, MAGI2, ENO1, VEGFA, ERO1A, HSPA9, MARCKS,
KLF6, ARHGEF2, ATP2B1, PITPNC1, MAP4, ATF4, CDC42BPA, RAD51B, IGF2R, TIMP1, LDHA, TFPI, TRPS1, XPOT, DIAPH2, AKT3, TPM3, GLIS3, ITGA2, CAPN2, MCL1, SLC12A6, PDLIM5, FLNA, ATXN1,
RNF213, DPYSL2, CAMTA1, ARHGAP21, KDM7A, NR3C1, RFX8, AKAP12, AGAP1, AKAP13, PAPPA2, RTN4, IARS1, SQSTM1, MSN, HIVEP2, MACF1, NPM1, ETS1, PKM, NCKAP1, SOD2, HSP90AB1, MTHFD2, HSPA8

Decreased expression (100):
COL1A1, COL1A2, SERPINE1, SPARC, HSP90B1, GAPDH, GREM1, UACA, ADGRB3, HLA-B, CXCL8, COL3A1, P4HB, COL5A3, TGFBI, OXR1, HSPA5, TTC3, PDIA3, MAML2, CEMIP, TFPI2, CCDC102B, INHBA, SGIP1,
B2M, NPTX1, FRMD4A, CALR, P4HA1, CD44, LMAN1, GOLGA4, COL6A2, EMP1, EXT1, WSB1, FBN1, ACTG1, RPS6, DCBLD2, COL4A1, ALCAM, ADAMTS12, CAVIN1, CAV1, COL4A2, ITGA1, SEC31A, PLOD2,
ATP8B1, NCKAP5, CALU, RRBP1, ATP1B3, SLIT2, HLA-A, SEC24D, RPL35A, F3, SASH1, PRSS23, TPM4, TMEM165, PAG1, COL5A2, REV3L, PRR16, SOCS5, NREP, ITGA11, PDGFRB, CRADD, CDK6, COL8A1,
PPIB, IGFBP4, COL5A1, STC1, ADAMTSL1, TPM1, CREB3L2, TRPC4, CALD1, IGFBP7, STARD13, AKAP9, INSIG1, MYO10, CHD9, TMEM158, VCAN, RPLP1, PDE8A, IER3, PTMA, DIRAS3, PDXDC1, SERF2, RPL34
